BRD-K01436366_XMD-1150_MDAMB231_24_h_1.11_um
Homo sapiens, Harmonizome dataset LINCS L1000 CMAP Signatures of Differentially Expressed Genes for Small Molecules

Set type: small molecule perturbation
Association: gene-small molecule associations by differential expression of gene following small molecule perturbation
Measurement: gene expression by L1000 assay

Increased expression (59):
- CCDC85B (coiled-coil domain containing 85B)
- ACKR3 (atypical chemokine receptor 3)
- LDOC1 (LDOC1 regulator of NFKB signaling)
- REG1A (regenerating family member 1 alpha)
- TMEM14B (transmembrane protein 14B)
- ATP1B1 (ATPase Na+/K+ transporting subunit beta 1)
- NSDHL (NAD(P) dependent 3-beta-hydroxysteroid dehydrogenase NSDHL)
- FAM50A (family with sequence similarity 50 member A)
- GUK1 (guanylate kinase 1)
- IFI27 (interferon alpha inducible protein 27)
- STXBP1 (syntaxin binding protein 1)
- SULT1A1 (sulfotransferase family 1A member 1)
- PLEKHB1 (pleckstrin homology domain containing B1)
- DHCR7 (7-dehydrocholesterol reductase)
- MLF1 (myeloid leukemia factor 1)
- H2BC12 (H2B clustered histone 12)
- AREG (amphiregulin)
- TSPYL2 (TSPY like 2)
- F11R (F11 receptor)
- TUBA1A (tubulin alpha 1a)
- EFEMP1 (EGF-like fibulin extracellular matrix protein 1)
- IDS (iduronate 2-sulfatase)
- LAPTM4B (lysosomal protein transmembrane 4 beta)
- NEU1 (neuraminidase 1)
- ADD3 (adducin 3)
- PRKAR2B (protein kinase cAMP-dependent type II regulatory subunit beta)
- THBD (thrombomodulin)
- MSMO1 (methylsterol monooxygenase 1)
- MBNL2 (muscleblind like splicing regulator 2)
- FYN (FYN proto-oncogene, Src family tyrosine kinase)
- BNIP3L (BCL2 interacting protein 3 like)
- TIMP3 (TIMP metallopeptidase inhibitor 3)
- GSTM3 (glutathione S-transferase mu 3)
- LDLR (low density lipoprotein receptor)
- CETN2 (centrin 2)
- SQLE (squalene epoxidase)
- SH3BP5 (SH3 domain binding protein 5)
- H2BC4 (H2B clustered histone 4)
- DHCR24 (24-dehydrocholesterol reductase)
- OSBPL9 (oxysterol binding protein like 9)
- TOB1 (transducer of ERBB2, 1)
- PTGS1 (prostaglandin-endoperoxide synthase 1)
- CYB5A (cytochrome b5 type A)
- TPST2 (tyrosylprotein sulfotransferase 2)
- HMGCR (3-hydroxy-3-methylglutaryl-CoA reductase)
- CCNG2 (cyclin G2)
- AAMDC (adipogenesis associated Mth938 domain containing)
- NFKBIA (NFKB inhibitor alpha)
- SPTSSA (serine palmitoyltransferase small subunit A)
- EFNB2 (ephrin B2)
- MIR22HG (MIR22 host gene)
- FABP4 (fatty acid binding protein 4)
- ATF3 (activating transcription factor 3)
- LGMN (legumain)
- H1-2 (H1.2 linker histone, cluster member)
- PCDH17 (protocadherin 17)
- SCD (stearoyl-CoA desaturase)
- ANO10 (anoctamin 10)
- G6PD (glucose-6-phosphate dehydrogenase)

Decreased expression (91):
- 1060P11.3
- ACTC1 (actin alpha cardiac muscle 1)
- APOBEC3B (apolipoprotein B mRNA editing enzyme catalytic subunit 3B)
- ASPM (assembly factor for spindle microtubules)
- AZGP1 (alpha-2-glycoprotein 1, zinc-binding)
- BIRC5 (baculoviral IAP repeat containing 5)
- BRCA1 (BRCA1 DNA repair associated)
- C1R (complement C1r)
- CAMK2N1 (calcium/calmodulin dependent protein kinase II inhibitor 1)
- CAPN2 (calpain 2)
- CBR3 (carbonyl reductase 3)
- CCDC86 (coiled-coil domain containing 86)
- CCNA2 (cyclin A2)
- CCND2 (cyclin D2)
- CDK1 (cyclin dependent kinase 1)
- CEACAM1 (CEA cell adhesion molecule 1)
- CHI3L2 (chitinase 3 like 2)
- CLDN8 (claudin 8)
- CRISP3 (cysteine rich secretory protein 3)
- CYP1B1 (cytochrome P450 family 1 subfamily B member 1)
- DBI (diazepam binding inhibitor, acyl-CoA binding protein)
- DTL (denticleless E3 ubiquitin protein ligase adapter)
- EFS (embryonal Fyn-associated substrate)
- EIF5A (eukaryotic translation initiation factor 5A)
- ELF5 (E74 like ETS transcription factor 5)
- EZH2 (enhancer of zeste 2 polycomb repressive complex 2 subunit)
- FABP7 (fatty acid binding protein 7)
- FANCI (FA complementation group I)
- FAS (Fas cell surface death receptor)
- FEN1 (flap structure-specific endonuclease 1)
- FOXM1 (forkhead box M1)
- GINS1 (GINS complex subunit 1)
- GNE (glucosamine (UDP-N-acetyl)-2-epimerase/N-acetylmannosamine kinase)
- GRIA2 (glutamate ionotropic receptor AMPA type subunit 2)
- HLA-DQA1 (major histocompatibility complex, class II, DQ alpha 1)
- HPGD (15-hydroxyprostaglandin dehydrogenase)
- IGF1 (insulin like growth factor 1)
- KRT14 (keratin 14)
- KRT17 (keratin 17)
- KRT23 (keratin 23)
- LMNB1 (lamin B1)
- LPAR6 (lysophosphatidic acid receptor 6)
- LTF (lactotransferrin)
- MARCKS (myristoylated alanine rich protein kinase C substrate)
- MCM5 (minichromosome maintenance complex component 5)
- MELK (maternal embryonic leucine zipper kinase)
- MGP (matrix Gla protein)
- MSMB (microseminoprotein beta)
- MYBL1 (MYB proto-oncogene like 1)
- MYBPC1 (myosin binding protein C1)
- NDC80 (NDC80 kinetochore complex component)
- NIBAN1 (niban apoptosis regulator 1)
- NKX3-1 (NK3 homeobox 1)
- NMI (N-myc and STAT interactor)
- NUSAP1 (nucleolar and spindle associated protein 1)
- OAS1 (2'-5'-oligoadenylate synthetase 1)
- PCNA (proliferating cell nuclear antigen)
- PDE4B (phosphodiesterase 4B)
- PLAC8 (placenta associated 8)
- PLK1 (polo like kinase 1)
- POLE2 (DNA polymerase epsilon 2, accessory subunit)
- POSTN (periostin)
- PTN (pleiotrophin)
- PTPRN2 (protein tyrosine phosphatase receptor type N2)
- RANBP1 (RAN binding protein 1)
- RFC3 (replication factor C subunit 3)
- RPL38 (ribosomal protein L38)
- RRM2 (ribonucleotide reductase regulatory subunit M2)
- S100P (S100 calcium binding protein P)
- SCRG1 (stimulator of chondrogenesis 1)
- SDC1 (syndecan 1)
- SEPHS1 (selenophosphate synthetase 1)
- SET (SET nuclear proto-oncogene)
- SFN (stratifin)
- SLC1A3 (solute carrier family 1 member 3)
- SLC27A2 (solute carrier family 27 member 2)
- SNAP25 (synaptosome associated protein 25)
- SNRPB (small nuclear ribonucleoprotein polypeptides B and B1)
- SORBS3 (sorbin and SH3 domain containing 3)
- STEAP1 (STEAP family member 1)
- TFAP2C (transcription factor AP-2 gamma)
- TMPO (thymopoietin)
- TRIB2 (tribbles pseudokinase 2)
- TSPAN8 (tetraspanin 8)
- TXN (thioredoxin)
- UBE2C (ubiquitin conjugating enzyme E2 C)
- VCAN (versican)
- ZEB1 (zinc finger E-box binding homeobox 1)
- ZIC1 (Zic family zinc finger 1)
- ZNF22 (zinc finger protein 22)
- ZWINT (ZW10 interacting kinetochore protein)
